# Lncrna Mesoderm Lnccpr Cardiogenesis GSE79499 1

Organism: Mus musculus
Source: Enrichr library RNAseq Automatic GEO Signatures Mouse
Set type: genes differentially expressed between conditions of a GEO RNA-seq study

Up-regulated or higher (250):
Cdk1, Fsbp, Sms-ps, Dph5, Parn, Atp6-ps, Rpl35a, Anapc1, Dstn, Pank4, Zfp219, Ube2j2, Fxyd6, Eno1, Sms, Igbp1, Zfp729b, Matn3, Nusap1, Larp4b, Lzic, Hspa4l, Nuak2, Sdf4, Otud5,
Gm4924, Lrrc47, Uty, Slc20a1, Gm8355, Cdc25a, Ppp1r1a, Gm5931, Snapc3, Rims3, Selenot, Trp73, Tmsb15b2, Clcn6, Slc25a1, Rims2, Rufy3, H3f3b, Ube4b, Itpa, Gm5586, Ptprj, Cdca8, Ddrgk1, Ccnt1,
9430015G10Rik, Sntb1, Gm10420, Mrpl48-ps, Hmmr, Drap1, Uba1y, Pigf, Aagab, Fip1l1, Slc1a4, Pex10, Nub1, Kif1b, Mrpl33, Pramel12, Sytl1, Erg28, Abhd17b, Camta1, Ndufb5, Nop53, Pdcl, Rps14, Rps25,
Vrk3, Mtcl1, Dffa, Clstn1, Gm3375, Igsf9b, Dvl1, Sfmbt2, Cox6b2, Spag7, Taf10, Memo1, Pex14, Dclk2, Noc2l, Gpr4, Irak1bp1, Usp31, Mrps26, Slc35e2, Eno1b, Tprg1l, Gm6863, Anks1b, Eda2r,
Gm5620, Gm10175, Tmed1, Rpl36, Rps24, Pfdn1, Rpl3-ps1, Synm, Ankrd28, Sra1, Dnajc17, Trp53inp1, Vps16, Ckap5, Stub1, Rps23-ps1, Tmem243, Rpl22, Mnat1, Prrg4, Mup6, Rpl26, Bbc3, Nudt14, Rer1,
Shc1, Cpt1c, Bak1, Gm9843, H2az2, Ubox5, Gm7972, Rpl23, Icmt, Pank2, Dffb, Nipsnap1, Strbp, Nmnat1, Ntan1, Plekhg5, Cyp2j9, Rps3a2, Ttl, Aurkaip1, Cd68, Myh14, Dolpp1, Dlg1, Ttyh1,
1110059E24Rik, Bicdl1, Aldoa, Gm29609, Luc7l, Jpt1, 2510039O18Rik, Adarb2, Nrbp1, Nova1, Pnrc2, Rpl11, Ccdc25, Ubiad1, Rpl28-ps1, Ajuba, Ccnl2, Gfer, Prkcz, Otud1, Faap20, Rpl35, Calm3, Pde1b, Zfp445,
Trmt5, Rps6-ps4, Ktn1, Cenpe, Rps3a1, Kctd5, Cdc20, Ube2m, Zfp772, Tmod2, Wwp1, Rps2-ps10, Vamp3, Fis1, Pced1a, Rlf, Spock2, Nptxr, Pdcd2, Calm2, Rrp36, Eif2s3y, Atp8b3, Glod4, Mthfr,
Zmat3, Fastkd5, Dock5, Ssu72, Hmgb1-ps7, Ddx3y, Prc1, Diaph3, Ctnnbip1, Abcc1, Gm10297, Bscl2, Tacc3, Ckap2l, Tma7, Khdrbs3, Cdc25b, Hsd17b12, Idh3b, Ap2s1, Scrn2, Dmtf1, Slc6a15, Smc4, Dnajb5,
Cyfip2, Castor1, Gnb1, Rps19, Dynlt1a, Psrc1, Zfp365, Pgm3, Wdr48, Zdhhc13, Snrpb, Zbtb21, Atp5if1, Glrx3, Mavs, Cep104, Adissp, Rps4x, Mtg1, Tmem87b, Ak1, Chchd5, Pkp4, Trit1, Eif3s6-ps2

Down-regulated or lower (250):
1700024J04Rik, A130010J15Rik, A630001G21Rik, Aamp, Acbd6, Actr3, Adcy7, Agfg1, Aida, Ammecr1, Angel2, Ankrd23, Ankrd39, Ankzf1, Aox4, Arhgef7, Arl8b, Armc9, Arpc5, Atg16l1, Atg7, Atg9a, Aup1, BC003331, Bche,
Begain, Bend6, Bglap3, Bivm, Brox, Cab39, Cacnb4, Casq1, Catsperg1, Ccdc93, Cdh17, Cfap47, Chfr, Chml, Clk1, Cnst, Coa5, Cop1, Copg1, Cops7b, Cops8, Cops9, Cox5b, Creg1, Csmd1,
Csrnp3, Cul3, Cpn1, Cyp4v3, D2hgdh, Dcaf8, Depdc5, Desi2, Dgkd, Dis3l2, Drc8, Dst, Elf5, Evc2, Fam117b, Fam120c, Fbxo25, Fbxo28, Fh1, Fmo1, G0s2, Gbp5, Gigyf2, Gls, Gm10406,
Gm10985, Gm11225, Gm11400, Gm12503, GM21958, Gm29288, Gm3373, Gm3468, Gm37515, Gm6206, Gm7609, Gm8502, Gm9845, GM9864, Gorab, Gpatch2, Gpcpd1, Grk5, Gsg1l, Hcn1, Ppox, Hdac4, Hmgcll1, Hoxb1, Hoxc4,
Hsd17b7, Hspa12a, Htr2b, Idh1, Igsf8, Il5ra, Ilkap, Imp4, Ino80d, Ints7, Ipo9, Itgb1bp2, Itpr1, Ivns1abp, Kansl3, Kbtbd7, Kcp, Kifap3, Klhl20, Lancl1, Lpgat1, Lpl, Lrrc61, Lrrn2, Magohb,
Maip1, Man2b1, Maob, Mast3, Mau2, Mbd1, Mbnl3, Mff, Mgst3, Mia3, Mlph, Mmp12, Mrgprc2-ps, Mrpl44, mt-Atp6, Myo1b, Myo9b, Myom2, Nav1, Nbeal1, Neto2, Nkx1-2, Nlrp5-ps, Noct, Nol3,
Nr2c2, Ntrk2, Pate9, Pax6, Pdcl3, Penk, Pfkfb2, Pgcka1, Pigm, Pikfyve, Pkd2l2, Plcl2, Plekhm3, Ppfia4, Ppp1r12b, Ppp1r15b, Ppp1r9a, Prdx3, Prkaca, Prrc2c, Ptprc, Rab3gap1, Rab3gap2, Rassf5, Relch,
Rgs7, Rhox13, Rhox5, Rnf227, RP23-417L14.6, RP24-77E13.10, Rpl31-ps8, Rps6ka2, Rps6kc1, Satb2, Saysd1, Scn2a, Scyl3, Serpina10, Setd5, Sfi1, Shcbp1l, Shtn1, Slc16a14, Slc19a3, Slc26a9, Slc30a1, Slc38a6, Slc4a3, Slc6a6,
Slfn10, Smg7, Smyd2, Srl, Stk11ip, Stk16, Stra6l, Styk1, Swt1, Syndig1, Syt6, Tcf25, Terf2, Tex13b, Thap4, Tia1, Tiprl, Tm6sf1, Tmem178b, Tmem181b-ps, Tmem185b, Tomm40l, Tor1aip2, Tpp2, Trak2,
Treml6, Trp53bp2, Tubgcp3, Txndc9, Ube4a, Uggt1, Unc50, Usp40, Vash2, Vps4b, Vwf, Wdr31, Xlr3a, Xlr3b, Xlr4a, Xlr5a, Zbed6, Zc3h11a, Zcchc2, Zfp248, Zfp300, Zfp451, Zfp972, Zik1, Zscan26

Study: GSE79499
